Gene set: levcycloserine-3870
Species: Homo sapiens
Database: Harmonizome dataset CMAP Signatures of Differentially Expressed Genes for Small Molecules
Set type: small molecule perturbation
Association: gene-small molecule associations by differential expression of gene following small molecule perturbation
Measurement: gene expression by microarray

Increased expression (98):
HERC4, SLC24A1, F11, MADCAM1, IFNA17, PPP3R1, HOXA4, SH3GL3, WDFY3, BAX, NPAS2, PRPF18, TAF7L, VN1R1, RHBDL1, MORN1, MYO15B, CNGB3, LRRC1, EFNA2, LCOR, SERPINA7, RNF125, DNAJC4, KLRG1,
MAPT, RUFY3, AIPL1, IZUMO4, RPL35A, EFNB3, FHIT, RGS12, AKT3, SIRT5, MTHFR, CYP2A6, PRLH, C10orf95, BCL2L10, KAT6A, AP1S1, MMP11, C4BPA, ECM1, SH3BP2, GRM1, ALCAM, PURA, MAFF,
HROB, PRKDC, GNA14, EVA1B, OR2H2, EPX, THBS1, PIP5K1A, MMP16, TAPBP, FRAS1, CSF1, CRKL, NCOA2, UMPS, SUN1, SCUBE3, CLCN7, PARP3, NF1, C6orf15, TUBA4B, DAPK2, TIMELESS, CEP41,
POU5F1B, NEAT1, ZFP2, WNT5A, TRIB2, MOB3B, ADGRB1, ZNF304, NRDE2, JUN, POFUT1, PARVB, PAQR5, DRD2, CRAT, THSD4, PACS1, STX7, CEP295, PEX6, CFAP45, ZBTB33, ZSCAN32

Decreased expression (96):
- TCP10L3 (t-complex 10 like 3 (pseudogene))
- SCN1B (sodium voltage-gated channel beta subunit 1)
- ZNF816 (zinc finger protein 816)
- GCNT2 (glucosaminyl (N-acetyl) transferase 2 (I blood group))
- LINC03124 (long independently transcribed non-coding RNA 3124)
- BICDL1 (BICD family like cargo adaptor 1)
- SLC25A23 (solute carrier family 25 member 23)
- GABRB2 (gamma-aminobutyric acid type A receptor subunit beta2)
- TAOK1 (TAO kinase 1)
- RAC3 (Rac family small GTPase 3)
- ZIC3 (Zic family zinc finger 3)
- TRABD (TraB domain containing)
- ONECUT2 (one cut homeobox 2)
- VPS50 (VPS50 subunit of EARP/GARPII complex)
- ALS2CL (ALS2 C-terminal like)
- SOAT2 (sterol O-acyltransferase 2)
- KRT16 (keratin 16)
- PLEKHA6 (pleckstrin homology domain containing A6)
- CD3D (CD3 delta subunit of T-cell receptor complex)
- ERO1A (endoplasmic reticulum oxidoreductase 1 alpha)
- STARD3 (StAR related lipid transfer domain containing 3)
- ITPKB (inositol-trisphosphate 3-kinase B)
- RGL1 (ral guanine nucleotide dissociation stimulator like 1)
- TAF15 (TATA-box binding protein associated factor 15)
- KRT15 (keratin 15)
- PLA2G3 (phospholipase A2 group III)
- RTL10 (retrotransposon Gag like 10)
- IL12RB1 (interleukin 12 receptor subunit beta 1)
- ADTRP (androgen dependent TFPI regulating protein)
- SNTA1 (syntrophin alpha 1)
- PIM2 (Pim-2 proto-oncogene, serine/threonine kinase)
- SYNC (syncoilin, intermediate filament protein)
- JMJD4 (jumonji domain containing 4)
- IDI2-AS1 (IDI2 antisense RNA 1)
- EXD3 (exonuclease 3'-5' domain containing 3)
- SIRT4 (sirtuin 4)
- TSC22D4 (TSC22 domain family member 4)
- CRIP1 (cysteine rich protein 1)
- XYLT2 (xylosyltransferase 2)
- HSD17B14 (hydroxysteroid 17-beta dehydrogenase 14)
- ABL2 (ABL proto-oncogene 2, non-receptor tyrosine kinase)
- TNFSF9 (TNF superfamily member 9)
- PCDHGA8 (protocadherin gamma subfamily A, 8)
- VPS9D1 (VPS9 domain containing 1)
- ITM2C (integral membrane protein 2C)
- IFNAR1 (interferon alpha and beta receptor subunit 1)
- C1orf159 (chromosome 1 open reading frame 159)
- IQSEC2 (IQ motif and Sec7 domain ArfGEF 2)
- ALKBH4 (alkB homolog 4, lysine demethylase)
- DEF6 (DEF6 guanine nucleotide exchange factor)
- KCTD17 (potassium channel tetramerization domain containing 17)
- GABBR1 (gamma-aminobutyric acid type B receptor subunit 1)
- H3C8 (H3 clustered histone 8)
- YJU2B (YJU2 splicing factor homolog B)
- PLEKHF1 (pleckstrin homology and FYVE domain containing 1)
- TTBK2 (tau tubulin kinase 2)
- USP27X (ubiquitin specific peptidase 27 X-linked)
- PLXNA3 (plexin A3)
- CORO7 (coronin 7)
- MUC3A (mucin 3A, cell surface associated)
- CGA (glycoprotein hormones, alpha polypeptide)
- NFKBIL1 (NFKB inhibitor like 1)
- FSD1 (fibronectin type III and SPRY domain containing 1)
- SLC7A9 (solute carrier family 7 member 9)
- ZNF134 (zinc finger protein 134)
- YIF1B (Yip1 interacting factor homolog B, membrane trafficking protein)
- RND1 (Rho family GTPase 1)
- TBC1D2 (TBC1 domain family member 2)
- CYP17A1 (cytochrome P450 family 17 subfamily A member 1)
- PITPNM1 (phosphatidylinositol transfer protein membrane associated 1)
- AP1G2 (adaptor related protein complex 1 subunit gamma 2)
- FMOD (fibromodulin)
- FBXL6 (F-box and leucine rich repeat protein 6)
- PRRG2 (proline rich and Gla domain 2)
- FBXW4P1 (F-box and WD repeat domain containing 4 pseudogene 1)
- CCNK (cyclin K)
- ADAP1 (ArfGAP with dual PH domains 1)
- USP6NL (USP6 N-terminal like)
- CRLF1 (cytokine receptor like factor 1)
- IL15RA (interleukin 15 receptor subunit alpha)
- C19orf73 (chromosome 19 open reading frame 73)
- DDX51 (DEAD-box helicase 51)
- DSCAM (DS cell adhesion molecule)
- POLH (DNA polymerase eta)
- SLCO2A1 (solute carrier organic anion transporter family member 2A1)
- SERPINF1 (serpin family F member 1)
- LRP5L (LDL receptor related protein 5 like (pseudogene))
- PLCD1 (phospholipase C delta 1)
- LZTS3 (leucine zipper tumor suppressor family member 3)
- C3 (complement C3)
- SCARA3 (scavenger receptor class A member 3)
- H3C6 (H3 clustered histone 6)
- ZKSCAN3 (zinc finger with KRAB and SCAN domains 3)
- BCORL1 (BCL6 corepressor like 1)
- BIRC7 (baculoviral IAP repeat containing 7)
- SEC14L2 (SEC14 like lipid binding 2)
